# CPC005 MCF7 6H-estrone-10.0

Organism: Homo sapiens
Source: Enrichr library LINCS L1000 Chem Pert
Set type: genes differentially expressed after treatment with a drug or compound
Resource: https://clue.io/

Up-regulated or higher (17):
NPM3, MYO1F, RPA2, UTP25, OTOF, HMOX1, TMEM230, ITGA6, MLNR, APEH, BRD3OS, PNLIPRP2, ITGA5, NRG1, GAPDH, CEP135, GP9

Down-regulated or lower (11):
- B4GALT4 (beta-1,4-galactosyltransferase 4)
- FRMPD4 (FERM and PDZ domain containing 4)
- CACNB1 (calcium voltage-gated channel auxiliary subunit beta 1)
- ZNF287 (zinc finger protein 287)
- ATP2B2 (ATPase plasma membrane Ca2+ transporting 2)
- DDX17 (DEAD-box helicase 17)
- PDE4DIP (phosphodiesterase 4D interacting protein)
- BBS7 (Bardet-Biedl syndrome 7)
- CASP1 (caspase 1)
- BCAT1 (branched chain amino acid transaminase 1)
- DEXI (Dexi homolog)
